Organism: Homo sapiens
Source: Enrichr library LINCS L1000 Chem Pert
Set type: genes differentially expressed after treatment with a drug or compound
Resource: https://clue.io/

Up-regulated or higher (28):
ACKR4 ATP2A3 ATP2B1 ATXN1 BAHCC1 BNIP3L C6orf62 CASP1 CDC14A CNPPD1 ETF1 F3 IDH3A IGF1R NOP14-AS1 NOS3 NPRL3 NR0B1 NR0B2 NR2E3 NRP1 NRXN2 P2RY14 PCLAF PLEKHH3
PVR TJP1 UTP25

Down-regulated or lower (36):
ABCC6, ADAMTS2, ARMC9, ATF1, ATG4A, BABAM2, BHLHE40, CD33, CD47, CDH18, CENPC, CHIC2, COL4A3, CRISP3, DHX38, EIF2B3, EPM2A, FBP2, FOXG1, H2BC8, HDAC6, HNRNPH3, ILK, IQGAP1, KAZN,
LHX1, MTERF3, OXCT1, PHKG2, PSME2, SKIC2, STAT3, SYNGR3, TAFAZZIN, TSPAN3, ZNF862

Set: CPC004 PC3 6H-sb 218078-10.0
